Gene set: Up-regulated Genes In HD Vs Control Brain Endothelial Cells GSE97100
Species: Mus musculus
Database: Enrichr library HDSigDB Mouse 2021
Study: GSE97100
Set type: gene signatures collected for Huntington's disease research
Resource: https://www.hdinhd.org/

Genes (60):
- Adamts18 (ADAM metallopeptidase with thrombospondin type 1 motif 18)
- Adamts6 (ADAM metallopeptidase with thrombospondin type 1 motif 6)
- Akap12 (A kinase anchor protein 12)
- Arsj (arylsulfatase J)
- Bcl11a (BCL11 transcription factor A)
- Bmp5 (bone morphogenetic protein 5)
- Bmp7 (bone morphogenetic protein 7)
- Ccn1 (cellular communication network factor 1)
- Ccn2 (cellular communication network factor 2)
- Celsr1 (cadherin, EGF LAG seven-pass G-type receptor 1)
- Cxcl14 (C-X-C motif chemokine ligand 14)
- Cyp24a1 (cytochrome P450, family 24, subfamily a, polypeptide 1)
- Dach1 (dachshund family transcription factor 1)
- Dcbld1 (discoidin, CUB and LCCL domain containing 1)
- Dpp10 (dipeptidylpeptidase 10)
- Elavl2 (ELAV like RNA binding protein 2)
- Enc1 (ectodermal-neural cortex 1)
- Fhod3 (formin homology 2 domain containing 3)
- Fut9 (fucosyltransferase 9)
- Galnt10 (polypeptide N-acetylgalactosaminyltransferase 10)
- Gcnt2 (glucosaminyl (N-acetyl) transferase 2)
- Gdnf (glial cell line derived neurotrophic factor)
- Gprin1 (G protein-regulated inducer of neurite outgrowth 1)
- Hpgd (hydroxyprostaglandin dehydrogenase 15 (NAD))
- Igfbp7 (insulin-like growth factor binding protein 7)
- Kcnma1 (potassium large conductance calcium-activated channel, subfamily M, alpha member 1)
- Kif26b (kinesin family member 26B)
- Maml2 (mastermind like transcriptional coactivator 2)
- Mrc2 (mannose receptor, C type 2)
- Msi2 (musashi RNA-binding protein 2)
- Msrb3 (methionine sulfoxide reductase B3)
- Myh14 (myosin, heavy polypeptide 14)
- Nexn (nexilin)
- Nfatc2 (nuclear factor of activated T cells, cytoplasmic, calcineurin dependent 2)
- Nkain1 (Na+/K+ transporting ATPase interacting 1)
- Nxph2 (neurexophilin 2)
- Pcdh7 (protocadherin 7)
- Popdc2 (popeye domain containing 2)
- Prag1 (PEAK1 related kinase activating pseudokinase 1)
- Pthlh (parathyroid hormone-like peptide)
- Ptprd (protein tyrosine phosphatase receptor type D)
- Ptprf (protein tyrosine phosphatase receptor type F)
- Rab39b (RAB39B, member RAS oncogene family)
- Schip1 (schwannomin interacting protein 1)
- Septin5 (septin 5)
- Sertad4 (SERTA domain containing 4)
- Slc16a9 (solute carrier family 16 (monocarboxylic acid transporters), member 9)
- Slc25a48 (solute carrier family 25, member 48)
- Slc4a8 (solute carrier family 4 (anion exchanger), member 8)
- Slc8a1 (solute carrier family 8 (sodium/calcium exchanger), member 1)
- St6galnac3 (ST6 (alpha-N-acetyl-neuraminyl-2,3-beta-galactosyl-1,3)-N-acetylgalactosaminide alpha-2,6-sialyltransferase 3)
- Synpo2 (synaptopodin 2)
- Syt1 (synaptotagmin I)
- Tln2 (talin 2)
- Tmeff2 (transmembrane protein with EGF-like and two follistatin-like domains 2)
- Tmem200a (transmembrane protein 200A)
- Trps1 (transcriptional repressor GATA binding 1)
- Vgf (VGF nerve growth factor inducible)
- Wnt7b (WNT family member 7B)
- Zfhx4 (zinc finger homeodomain 4)
